Set: Human Htt-interacting Proteins Identified By Pull Down Assay PMID17500595
Species: Mus musculus
Database: Enrichr library HDSigDB Mouse 2021
Study: PMID:17500595
Set type: gene signatures collected for Huntington's disease research
Resource: https://www.hdinhd.org/

Genes (78):
- Cntn1 (contactin 1)
- Aldoc (aldolase C, fructose-bisphosphate)
- Ndufa13 (NADH:ubiquinone oxidoreductase subunit A13)
- Cox6a1 (cytochrome c oxidase subunit 6A1)
- Cox6b1 (cytochrome c oxidase, subunit 6B1)
- Ldhb (lactate dehydrogenase B)
- Cox5a (cytochrome c oxidase subunit 5A)
- Srp9 (signal recognition particle 9)
- Mdh1 (malate dehydrogenase 1, NAD (soluble))
- Cnp (2',3'-cyclic nucleotide 3' phosphodiesterase)
- Septin7 (septin 7)
- Rac1 (Rac family small GTPase 1)
- Slc6a1 (solute carrier family 6 (neurotransmitter transporter, GABA), member 1)
- Syt2 (synaptotagmin II)
- Eef1d (eukaryotic translation elongation factor 1 delta)
- Ndufs1 (NADH:ubiquinone oxidoreductase core subunit S1)
- Uqcrc2 (ubiquinol cytochrome c reductase core protein 2)
- Asph (aspartate-beta-hydroxylase)
- Hnrnpc (heterogeneous nuclear ribonucleoprotein C)
- Ndufa9 (NADH:ubiquinone oxidoreductase subunit A9)
- Snap25 (synaptosomal-associated protein 25)
- Prnp (prion protein)
- Basp1 (brain abundant, membrane attached signal protein 1)
- Ndufb10 (NADH:ubiquinone oxidoreductase subunit B10)
- Opcml (opioid binding protein/cell adhesion molecule-like)
- Gnao1 (guanine nucleotide binding protein, alpha O)
- Acadl (acyl-Coenzyme A dehydrogenase, long-chain)
- Vdac2 (voltage-dependent anion channel 2)
- Gpm6a (glycoprotein m6a)
- mt-Co3 (cytochrome c oxidase III, mitochondrial)
- Lancl1 (LanC (bacterial lantibiotic synthetase component C)-like 1)
- Cct8 (chaperonin containing TCP1 subunit 8)
- Negr1 (neuronal growth regulator 1)
- mt-Co2 (cytochrome c oxidase II, mitochondrial)
- Ampd1 (adenosine monophosphate deaminase 1)
- Uqcrc1 (ubiquinol-cytochrome c reductase core protein 1)
- Plp1 (proteolipid protein (myelin) 1)
- Tpp1 (tripeptidyl peptidase I)
- Vdac3 (voltage-dependent anion channel 3)
- Stxbp1 (syntaxin binding protein 1)
- Phb2 (prohibitin 2)
- Stx1a (syntaxin 1A (brain))
- Ywhag (tyrosine 3-monooxygenase/tryptophan 5-monooxygenase activation protein, gamma polypeptide)
- Cox6c (cytochrome c oxidase subunit 6C)
- Chchd2 (coiled-coil-helix-coiled-coil-helix domain containing 2)
- Uqcrh (ubiquinol-cytochrome c reductase hinge protein)
- Bcap31 (B cell receptor associated protein 31)
- Dync1h1 (dynein cytoplasmic 1 heavy chain 1)
- Gnb1 (guanine nucleotide binding protein (G protein), beta 1)
- Sirpa (signal-regulatory protein alpha)
- Cyc1 (cytochrome c-1)
- Ndufv1 (NADH:ubiquinone oxidoreductase core subunit V1)
- Dpysl2 (dihydropyrimidinase-like 2)
- Hsd17b10 (hydroxysteroid (17-beta) dehydrogenase 10)
- Lsamp (limbic system-associated membrane protein)
- Vdac1 (voltage-dependent anion channel 1)
- Epb41l1 (erythrocyte membrane protein band 4.1 like 1)
- Thy1 (thymus cell antigen 1, theta)
- Stx1b (syntaxin 1B)
- Gnb2 (guanine nucleotide binding protein (G protein), beta 2)
- Epb41 (erythrocyte membrane protein band 4.1)
- Nptn (neuroplastin)
- Ntm (neurotrimin)
- Syp (synaptophysin)
- Ndufs5 (NADH:ubiquinone oxidoreductase core subunit S5)
- Diras2 (DIRAS family, GTP-binding RAS-like 2)
- Eno1b (enolase 1B, retrotransposed)
- Gnaz (guanine nucleotide binding protein, alpha z subunit)
- Cox5b (cytochrome c oxidase subunit 5B)
- Cmc1 (C-X9-C motif containing 1)
- Cct6a (chaperonin containing TCP1 subunit 6A)
- Stip1 (stress-induced phosphoprotein 1)
- Ndufb9 (NADH:ubiquinone oxidoreductase subunit B9)
- Ddb1 (damage specific DNA binding protein 1)
- Ndufs3 (NADH:ubiquinone oxidoreductase core subunit S3)
- Fbn2 (fibrillin 2)
- Cltc (clathrin heavy chain)
- Gfap (glial fibrillary acidic protein)
